Organism: Homo sapiens
Source: Enrichr library LINCS L1000 Chem Pert
Set type: genes differentially expressed after treatment with a drug or compound
Resource: https://clue.io/

Up-regulated or higher (15):
- ADD3 (adducin 3)
- ITIH3 (inter-alpha-trypsin inhibitor heavy chain 3)
- ALMS1 (ALMS1 centrosome and basal body associated protein)
- FOXF1 (forkhead box F1)
- IL16 (interleukin 16)
- CEP104 (centrosomal protein 104)
- APBB2 (amyloid beta precursor protein binding family B member 2)
- GRID2 (glutamate ionotropic receptor delta type subunit 2)
- SNCA (synuclein alpha)
- CLN8 (CLN8 transmembrane ER and ERGIC protein)
- DAXX (death domain associated protein)
- APEH (acylaminoacyl-peptide hydrolase)
- AAGAB (alpha and gamma adaptin binding protein)
- STX1A (syntaxin 1A)
- CACNA1I (calcium voltage-gated channel subunit alpha1 I)

Down-regulated or lower (9):
ALDOA, AVEN, BMAL1, CALY, DLEC1, HMBS, LIN7A, NPM1, NR4A3

Gene list: CPC019 VCAP 24H-BRD-K88008216-10.0
